# CRCGN014_HEPG2_24H:O02

Organism: Homo sapiens
Source: Harmonizome dataset Carcinogenome Chemical Perturbation Carcinogenicity Signatures
Set type: small molecule perturbation
Association: gene-small molecule perturbation associations by differential expression of gene following small molecule perturbation
Measurement: gene expression by L1000 assay

TCDD-dioxin 0.03 um perturbation at 24 h in HEPG2 (Carcinogenome)

Increased expression (51):
- CIAO3 (cytosolic iron-sulfur assembly component 3)
- CBR3 (carbonyl reductase 3)
- CXCL2 (C-X-C motif chemokine ligand 2)
- VAT1 (vesicle amine transport 1)
- CDPF1 (cysteine rich DPF motif domain containing 1)
- PPARG (peroxisome proliferator activated receptor gamma)
- HERC6 (HECT and RLD domain containing E3 ubiquitin protein ligase family member 6)
- NOTCH1 (notch receptor 1)
- TIMP2 (TIMP metallopeptidase inhibitor 2)
- CHN1 (chimerin 1)
- E2F2 (E2F transcription factor 2)
- MLLT11 (MLLT11 transcription factor 7 cofactor)
- UBQLN2 (ubiquilin 2)
- GNAI1 (G protein subunit alpha i1)
- PLS1 (plastin 1)
- SRC (SRC proto-oncogene, non-receptor tyrosine kinase)
- PMM2 (phosphomannomutase 2)
- ABCC5 (ATP binding cassette subfamily C member 5)
- MAP7 (microtubule associated protein 7)
- NFKBIA (NFKB inhibitor alpha)
- RPP38 (ribonuclease P/MRP subunit p38)
- SERPINE1 (serpin family E member 1)
- MVP (major vault protein)
- STAP2 (signal transducing adaptor family member 2)
- P4HTM (prolyl 4-hydroxylase, transmembrane)
- MEF2C (myocyte enhancer factor 2C)
- ANO1 (anoctamin 1)
- ID3 (inhibitor of DNA binding 3)
- DDX42 (DEAD-box helicase 42)
- CRYZ (crystallin zeta)
- MYLK (myosin light chain kinase)
- CEBPD (CCAAT enhancer binding protein delta)
- ID2 (inhibitor of DNA binding 2)
- TXNRD1 (thioredoxin reductase 1)
- CYTH1 (cytohesin 1)
- MKNK1 (MAPK interacting serine/threonine kinase 1)
- NENF (neudesin neurotrophic factor)
- RAP1GAP (RAP1 GTPase activating protein)
- MINDY1 (MINDY lysine 48 deubiquitinase 1)
- CCDC86 (coiled-coil domain containing 86)
- CDC25B (cell division cycle 25B)
- RBMS3 (RNA binding motif single stranded interacting protein 3)
- CYCS (cytochrome c, somatic)
- NBEAL2 (neurobeachin like 2)
- LPGAT1 (lysophosphatidylglycerol acyltransferase 1)
- ACOT9 (acyl-CoA thioesterase 9)
- PLSCR1 (phospholipid scramblase 1)
- JUN (Jun proto-oncogene, AP-1 transcription factor subunit)
- OAS3 (2'-5'-oligoadenylate synthetase 3)
- HMOX1 (heme oxygenase 1)
- CEACAM5 (CEA cell adhesion molecule 5)

Decreased expression (33):
CNDP2, TARBP1, FASTKD5, MRPS2, ISOC1, C2CD5, COG2, PCCB, POLR2I, FAIM, PCNA, ZW10, PPP2R3C, CPSF4, ARID5B, HMGCS1, CEBPA, FHL2, UGDH, HLA-DMA, S100A4, EGF, NKG7, TSEN2, SLC35F2,
GNAS, PSRC1, PSMG1, MGAT4A, SLCO4C1, AURKB, SLC4A7, TMEM97
